# HK2

Organism: Homo sapiens
Source: CM4AI KOLF21J CRISPRi Gene Perturbation Atlas, Harmonizome

Up-regulated genes (229):
CCDC83, C4BPA, NOL9, C7orf57, NUMB, NR1H4, VTCN1, SERPINB2, NEMF, RIPK4, TNFRSF19, ANXA10, ASCL2, ZBTB3, FAM228A, TH, ACE2, ADAR, PECAM1, DUXB, SH2D1A, DRD5, ODAPH, IRAG2, CD163,
WNT7B, ADAD1, CEACAM5, CASTOR2, PCDHB6, DYNC1H1, C2CD4B, CEP295NL, SCARA3, OR5H6, NRGN, EPX, DDC, RGS8, NT5DC4, SCGB3A1, NGB, NIT1, GRHL3, CER1, YY2, HRCT1, DOK2, BARHL1, CIMAP2,
SLC44A4, ANXA4, GPD1, GPAT2, GPNMB, CASP14, KCNE4, ADRA1B, DUSP2, DDX42, POTEE, CLDN14, TTC36, LPXN, KCNA5, CABP7, ANKRD12, SQOR, DMRTC1B, ADRB3, HHIPL2, ZNF175, GAD2, SDSL, NECTIN4,
KLHL6, DACT1, ELANE, SCNN1A, PKD2L1, SCN4A, C1QBP, LIPK, SLC39A12, APBB1IP, PRNP, HKDC1, PNMA6F, PRSS21, DEFB135, MYMX, RGPD4, PPP1R27, KCNRG, EEPD1, WDR45, NAPB, ZNF705D, ATP6V0D2, ACBD3,
CXCR4, GCM1, DRC7, PTPRN2, IL19, UMODL1, OTOGL, MCFD2, SLC29A3, RNF133, SPRR2A, AKR1B15, ICAM2, SRP72, SPDYE2B, DLG4, CBLN3, DCAF8L2, ADAD2, CPB1, LVRN, VN1R2, SNX9, STRC, ARMS2,
POTEF, MOV10L1, CHRND, NLRP3, SYTL3, BTNL3, SMIM22, HAVCR1, DPEP2NB, CSH2, TXNDC2, SCG3, RETNLB, B3GNT8, ANGPTL8, DUSP29, HADHA, PRKAR1A, MSC, CLEC1A, MAMDC4, BRME1, CD28, ALDOB, SMIM43,
ADGB, HGD, MYO16, MAS1, SOAT2, MTFR1L, SUMF1, DIPK1C, ALKBH3, TNFSF15, MCHR2, TMPRSS4, CFAP161, IL23R, TMEM40, ZNF681, VSIR, KCNT1, CLEC3A, ERFE, NDC1, SERPINB11, PLGLB2, ZNF415, TBC1D22B,
MYLK2, ACOT12, CHRNA4, SHCBP1L, TAS2R43, TACSTD2, ADGRE3, RRAS, GSTT4, GPSM3, OR52N5, SPINK6, PRTN3, TGM6, ICA1L, RAMP3, FLVCR1, SYNM, TMEM151A, LOC124900192, INSRR, VWA3B, RPAP3, GPR34, RTL9,
GPR37L1, TSPAN19, GBP3, PTH, CATIP, TCEAL1, RCOR1, VMAC, ANKRD62, ARMC12, CD274, DYNLT4, PQBP1, AVPR2, CD177, SLC25A41, THTPA, UBXN10, CHEK1, ASGR2, LOC124906010, CAPN14, KCTD4, PTGFR, FAM90A26,
SPATS2L, NR1I3, H4C14, ADAT1
